BRD-A25234499_aminoglutethimide_HEPG2_6.0_h_10.0_um
Homo sapiens, Harmonizome dataset LINCS L1000 CMAP Signatures of Differentially Expressed Genes for Small Molecules

Set type: small molecule perturbation
Association: gene-small molecule associations by differential expression of gene following small molecule perturbation
Measurement: gene expression by L1000 assay

Increased expression (49):
- 1060P11.3
- AMIGO2 (adhesion molecule with Ig like domain 2)
- ARNT2 (aryl hydrocarbon receptor nuclear translocator 2)
- BLNK (B cell linker)
- CD44 (CD44 molecule (IN blood group))
- CD9 (CD9 molecule)
- CDK14 (cyclin dependent kinase 14)
- CFB (complement factor B)
- CP (ceruloplasmin)
- CPM (carboxypeptidase M)
- CRYBG1 (crystallin beta-gamma domain containing 1)
- CSTA (cystatin A)
- CYP1B1 (cytochrome P450 family 1 subfamily B member 1)
- DENND1B (DENN domain containing 1B)
- EHD3 (EH domain containing 3)
- EPAS1 (endothelial PAS domain protein 1)
- FBXL12 (F-box and leucine rich repeat protein 12)
- FZD6 (frizzled class receptor 6)
- GNA15 (G protein subunit alpha 15)
- HLA-DQA1 (major histocompatibility complex, class II, DQ alpha 1)
- IGFBP5 (insulin like growth factor binding protein 5)
- IPO13 (importin 13)
- IRS1 (insulin receptor substrate 1)
- ITM2C (integral membrane protein 2C)
- KMO (kynurenine 3-monooxygenase)
- KRT15 (keratin 15)
- KYNU (kynureninase)
- LGALS3 (galectin 3)
- LMO2 (LIM domain only 2)
- MAGEA3 (MAGE family member A3)
- MAGEA6 (MAGE family member A6)
- MME (membrane metalloendopeptidase)
- MPPED2 (metallophosphoesterase domain containing 2)
- MPZL2 (myelin protein zero like 2)
- MTSS1 (MTSS I-BAR domain containing 1)
- NT5E (5'-nucleotidase ecto)
- ORC1 (origin recognition complex subunit 1)
- P3H2 (prolyl 3-hydroxylase 2)
- PEA15 (proliferation and apoptosis adaptor protein 15)
- PLCB1 (phospholipase C beta 1)
- PTPRK (protein tyrosine phosphatase receptor type K)
- RGCC (regulator of cell cycle)
- RNF24 (ring finger protein 24)
- S100A8 (S100 calcium binding protein A8)
- SEMA3C (semaphorin 3C)
- SLC5A3 (solute carrier family 5 member 3)
- SNX13 (sorting nexin 13)
- TRIM2 (tripartite motif containing 2)
- XIST (X inactive specific transcript)

Decreased expression (45):
AK1, ANXA6, C1QTNF3, CALD1, CDKN2A, CELF2, CHRDL1, COMP, CRIP1, CRISPLD2, CRYAB, CXCL1, CXCL13, CXCL14, DNAJC12, FAM30A, FBLN5, FBXO11, FKBP10, FOLR1, GSTM3, HSPB8, IGKC, IL32, IL6ST,
LAPTM4B, MFAP5, MSRB2, NNMT, POLR2L, QDPR, REG3A, RPS11, S100B, SELENBP1, SLC75A1, SRPX, TCIM, TCN1, TENT5A, TFF1, TFF3, THBS1, TNFAIP6, TSPAN4
